Set: 14d CPX
Species: Rattus norvegicus
Database: Enrichr library TG GATES 2020
Set type: genes differentially expressed in rat or human cells and tissues after a compound
Resource: https://toxico.nibiohn.go.jp/english/

Genes (116):
- Ldaf1 (lipid droplet assembly factor 1)
- Stambpl1 (STAM binding protein-like 1)
- LOC100910424 (uncharacterized LOC100910424)
- Vgll4 (vestigial-like family member 4)
- Slc35d2 (solute carrier family 35 member D2)
- Klhl42 (kelch-like family, member 42)
- Rt1-ec2 (RT1 class Ib, locus EC2)
- Brd10 (bromodomain containing 10)
- Dennd1b (DENN domain containing 1B)
- Wtap (WT1 associated protein)
- Usp38 (ubiquitin specific peptidase 38)
- Acvr1 (activin A receptor type 1)
- Id2 (inhibitor of DNA binding 2)
- Gck (glucokinase)
- Reep6 (receptor accessory protein 6)
- Acsf2 (acyl-CoA synthetase family member 2)
- Lmo7 (LIM domain 7)
- Rtp3 (receptor (chemosensory) transporter protein 3)
- Cdc42ep1 (CDC42 effector protein 1)
- Sirt3 (sirtuin 3)
- MUP8
- Zfp455l1 (zinc finger protein 455 like 1)
- Them7 (thioesterase superfamily member 7)
- Pex11a (peroxisomal biogenesis factor 11 alpha)
- Cidea (cell death-inducing DFFA-like effector a)
- Als2cl (ALS2 C-terminal like)
- Nedd9 (neural precursor cell expressed, developmentally down-regulated 9)
- Tppp (tubulin polymerization promoting protein)
- Slc22a8 (solute carrier family 22 member 8)
- Sorl1 (sortilin related receptor 1)
- Hhex (hematopoietically expressed homeobox)
- Atxn7l1 (ataxin 7-like 1)
- Sec14l2 (SEC14-like lipid binding 2)
- Vps37b (VPS37B subunit of ESCRT-I)
- Avpr1a (arginine vasopressin receptor 1A)
- Akr7a3 (aldo-keto reductase family 7 member A3)
- Alas1 (5'-aminolevulinate synthase 1)
- Efna1 (ephrin A1)
- Popdc2 (popeye domain cAMP effector 2)
- Cpne8 (copine 8)
- Oplah (5-oxoprolinase (ATP-hydrolysing))
- Nox4 (NADPH oxidase 4)
- Steap3 (STEAP3 metalloreductase)
- Col4a5 (collagen type IV alpha 5 chain)
- Slc46a1 (solute carrier family 46 member 1)
- Cib2 (calcium and integrin binding family member 2)
- Grem2 (gremlin 2, DAN family BMP antagonist)
- Atxn2 (ataxin 2)
- Kiaa0040 (KIAA0040 ortholog)
- Slc38a2 (solute carrier family 38, member 2)
- Exph5 (exophilin 5)
- Osbpl1a (oxysterol binding protein-like 1A)
- Foxo3 (forkhead box O3)
- Mbnl2 (muscleblind-like splicing regulator 2)
- Dhdds (dehydrodolichyl diphosphate synthase subunit)
- Ehbp1 (EH domain binding protein 1)
- Nat8 (N-acetyltransferase 8)
- Adh4 (alcohol dehydrogenase 4 (class II), pi polypeptide)
- Acyp2 (acylphosphatase 2)
- Jade1 (jade family PHD finger 1)
- Klf9 (KLF transcription factor 9)
- Mafb (MAF bZIP transcription factor B)
- Ifi27l2a (interferon, alpha-inducible protein 27 like 2A)
- Marcks (myristoylated alanine rich protein kinase C substrate)
- Rsrp1 (arginine and serine rich protein 1)
- Crybg2 (crystallin beta-gamma domain containing 2)
- ZFP750
- LOC102553917
- Tbl1xr1 (TBL1X/Y related 1)
- Csrp1 (cysteine and glycine-rich protein 1)
- Csad (cysteine sulfinic acid decarboxylase)
- Errfi1 (ERBB receptor feedback inhibitor 1)
- Phldb2 (pleckstrin homology-like domain, family B, member 2)
- Vsig10 (V-set and immunoglobulin domain containing 10)
- Paqr7 (progestin and adipoQ receptor family member 7)
- Fbxl17l1 (F-box and leucine-rich repeat protein 17 like 1)
- Apoa4 (apolipoprotein A4)
- Eci1 (enoyl-CoA delta isomerase 1)
- Cmip (c-Maf-inducing protein)
- Bambi (BMP and activin membrane-bound inhibitor)
- Vnn1 (vanin 1)
- Ier2 (immediate early response 2)
- Ssr3 (signal sequence receptor subunit 3)
- Cxcl14 (C-X-C motif chemokine ligand 14)
- Lyst (lysosomal trafficking regulator)
- Mgll (monoglyceride lipase)
- Slc25a10 (solute carrier family 25 member 10)
- Il33 (interleukin 33)
- Acsm3 (acyl-CoA synthetase medium-chain family member 3)
- Mab21l3 (mab-21 like 3)
- Cxcl12 (C-X-C motif chemokine ligand 12)
- Ube2e1 (ubiquitin-conjugating enzyme E2E 1)
- Crat (carnitine O-acetyltransferase)
- RT1-CE16 (RT1 class I, locus CE16)
- Slc39a4 (solute carrier family 39 member 4)
- Birc2 (baculoviral IAP repeat-containing 2)
- Nrip1 (nuclear receptor interacting protein 1)
- Nim1k (NIM1 serine/threonine protein kinase)
- Arid5b (AT-rich interaction domain 5B)
- Bhlhe40 (basic helix-loop-helix family, member e40)
- Fabp2 (fatty acid binding protein 2)
- Abcg2 (ATP binding cassette subfamily G member 2)
- Nfia (nuclear factor I/A)
- St6galnac3 (ST6 N-acetylgalactosaminide alpha-2,6-sialyltransferase 3)
- Crem (cAMP responsive element modulator)
- Ogfod3 (2-oxoglutarate and iron-dependent oxygenase domain containing 3)
- Nr3c2 (nuclear receptor subfamily 3, group C, member 2)
- Grtp1 (growth hormone regulated TBC protein 1)
- Gde1 (glycerophosphodiester phosphodiesterase 1)
- RT1-T24-4 (RT1 class I, locus T24, gene 4)
- Eri2 (ERI1 exoribonuclease family member 2)
- Gys2 (glycogen synthase 2)
- Dhx36 (DEAH-box helicase 36)
- Abtb3 (ankyrin repeat and BTB domain containing 3)
- Fam117b (family with sequence similarity 117, member B)
- Hyal3 (hyaluronidase 3)
